Gene list: pioglitazone-5972
Species: Homo sapiens
Database: Harmonizome dataset CMAP Signatures of Differentially Expressed Genes for Small Molecules
Set type: small molecule perturbation
Association: gene-small molecule associations by differential expression of gene following small molecule perturbation
Measurement: gene expression by microarray

Increased expression (98):
- IL2RB (interleukin 2 receptor subunit beta)
- AMT (aminomethyltransferase)
- FGF2 (fibroblast growth factor 2)
- MUC3B (mucin 3B, cell surface associated)
- GPATCH2L (G-patch domain containing 2 like)
- ZNF304 (zinc finger protein 304)
- LIMCH1 (LIM and calponin homology domains 1)
- MAPK1IP1L (mitogen-activated protein kinase 1 interacting protein 1 like)
- OCLM
- EPOR (erythropoietin receptor)
- ERP44 (endoplasmic reticulum protein 44)
- GAMT (guanidinoacetate N-methyltransferase)
- PCDHGB5 (protocadherin gamma subfamily B, 5)
- HTATSF1 (HIV-1 Tat specific factor 1)
- SMARCA2 (SWI/SNF related BAF chromatin remodeling complex subunit ATPase 2)
- ROM1 (retinal outer segment membrane protein 1)
- LRP2 (LDL receptor related protein 2)
- CNN1 (calponin 1)
- SLC35C1 (solute carrier family 35 member C1)
- CCDC186 (coiled-coil domain containing 186)
- CLBA1 (clathrin binding box of aftiphilin containing 1)
- SLC5A2 (solute carrier family 5 member 2)
- HSF4 (heat shock transcription factor 4)
- KCNG1 (potassium voltage-gated channel modifier subfamily G member 1)
- EPM2A (EPM2A glucan phosphatase, laforin)
- FBXL5 (F-box and leucine rich repeat protein 5)
- PVR (PVR cell adhesion molecule)
- CYP1B1 (cytochrome P450 family 1 subfamily B member 1)
- GRB10 (growth factor receptor bound protein 10)
- MLLT10 (MLLT10 histone lysine methyltransferase DOT1L cofactor)
- DDX52 (DExD-box helicase 52)
- COL6A1 (collagen type VI alpha 1 chain)
- HFE (homeostatic iron regulator)
- HSPA12A (heat shock protein family A (Hsp70) member 12A)
- SIRT3 (sirtuin 3)
- HIPK2 (homeodomain interacting protein kinase 2)
- DLGAP4 (DLG associated protein 4)
- BEGAIN (brain enriched guanylate kinase associated)
- PPP2R2B (protein phosphatase 2 regulatory subunit Bbeta)
- NFATC1 (nuclear factor of activated T cells 1)
- ITPR1 (inositol 1,4,5-trisphosphate receptor type 1)
- IL12RB1 (interleukin 12 receptor subunit beta 1)
- TPMT (thiopurine S-methyltransferase)
- CCNO (cyclin O)
- DIXDC1 (DIX domain containing 1)
- COA1 (cytochrome c oxidase assembly factor 1)
- VPS33A (VPS33A core subunit of CORVET and HOPS complexes)
- SLPI (secretory leukocyte peptidase inhibitor)
- DTNA (dystrobrevin alpha)
- ARL4C (ARF like GTPase 4C)
- ZNF586 (zinc finger protein 586)
- RGS12 (regulator of G protein signaling 12)
- SH3BP2 (SH3 domain binding protein 2)
- VASH2 (vasohibin 2)
- USP12 (ubiquitin specific peptidase 12)
- RGS10 (regulator of G protein signaling 10)
- FMO2 (flavin containing dimethylaniline monoxygenase 2)
- H2AC14 (H2A clustered histone 14)
- ETNK1 (ethanolamine kinase 1)
- EXOC7 (exocyst complex component 7)
- MAPKAPK2 (MAPK activated protein kinase 2)
- RANBP3 (RAN binding protein 3)
- KRT83 (keratin 83)
- LIN7B (lin-7 cell polarity scaffold B)
- MAPRE2 (microtubule associated protein RP/EB family member 2)
- EPHX2 (epoxide hydrolase 2)
- SIPA1 (signal-induced proliferation-associated 1)
- TDRD12 (tudor domain containing 12)
- OGT (O-linked N-acetylglucosamine (GlcNAc) transferase)
- GPT (glutamic--pyruvic transaminase)
- RAB27B (RAB27B, member RAS oncogene family)
- MAP3K8 (mitogen-activated protein kinase kinase kinase 8)
- PDE3B (phosphodiesterase 3B)
- RIN3 (Ras and Rab interactor 3)
- SCYL2 (SCY1 like pseudokinase 2)
- SCAMP1 (secretory carrier membrane protein 1)
- NR4A2 (nuclear receptor subfamily 4 group A member 2)
- RGS14 (regulator of G protein signaling 14)
- TAFAZZIN (tafazzin, phospholipid-lysophospholipid transacylase)
- HHAT (hedgehog acyltransferase)
- PARVA (parvin alpha)
- FBXO11 (F-box protein 11)
- SLC30A5 (solute carrier family 30 member 5)
- SMC1A (structural maintenance of chromosomes 1A)
- NFX1 (nuclear transcription factor, X-box binding 1)
- CDKN2D (cyclin dependent kinase inhibitor 2D)
- NOD1 (nucleotide binding oligomerization domain containing 1)
- ZNF37BP (zinc finger protein 37B, pseudogene)
- NMT2 (N-myristoyltransferase 2)
- PIP5K1A (phosphatidylinositol-4-phosphate 5-kinase type 1 alpha)
- PITX1 (paired like homeodomain 1)
- IL1RAP (interleukin 1 receptor accessory protein)
- TCF25 (TCF25 ribosome quality control complex subunit)
- DICER1 (dicer 1, ribonuclease III)
- LRRC14 (leucine rich repeat containing 14)
- CCDC9 (coiled-coil domain containing 9)
- TRIM5 (tripartite motif containing 5)
- BCL11B (BCL11 transcription factor B)

Decreased expression (97):
SERGEF CST4 EREG CTRL PCBP3 GMEB1 CCRL2 UNC13A ZFHX2 SLC38A12 TRMT9B SHARPIN LHX3 GAST PRKACG CCDC134 FOS BTF3P11 GFAP HSF2BP PCK1 CPNE7 BICC1 EXD3 CD83
NHERF2 CACNG3 VGF ITM2C TSPAN2 TNFRSF8 LINS1 BDKRB2 SLC18A3 HAMP GAS2 NDST2 BDNF GEMIN8 CNKSR1 AIM2 WFDC2 SLCO2A1 CCDC7 LRRTM2 PRR4 LOC729164 ZNF76 DSPP OR10C1
SCUBE3 ELAVL2 RORC EMCN GRIP2 GREB1L ZNF423 TRPV6 RNF125 MMP17 POM121 CLSPN C19orf73 SOCS7 LRP4 EGFL7 ELAVL3 ATP2A1 ALDOAP2 CNTN5 PRB3 GGTLC1 PCDHA5 NOX5 HLA-DQB2
HLA-J OVGP1 PDPR RAB3A SIX1 POU3F2 SMR3A ARHGEF6 ASIC4 SLC34A2 HPR PRMT8 TNFRSF14 GABBR1 LAMP5 SLC6A3 PGGHG BAG4 VEGFD CBX8 ZNF639 H2AC18
